Organism: Homo sapiens
Source: Enrichr library RNAseq Automatic GEO Signatures Human
Set type: genes differentially expressed between conditions of a GEO RNA-seq study

Up-regulated or higher (250):
HSPA5, ARPC5L, SOX13, SELENOW, ITGB6, FST, PKP4, FKBP4, RASEF, ZNF518A, FZD5, POF1B, B3GNT3, OASL, GNAI1, NID1, ABHD17C, FRMD3, NUDT4, MUC13, SEC11C, LIMS1, FLVCR1, S100A4, CLDN12,
CYFIP2, GOLM1, MCTP1, CBFA2T2, SCNN1A, MAP7, S100A13, PIK3AP1, CBLB, SH3PXD2A, RPS6KA3, RAB17, CALD1, JAG1, SIRT2, GNAQ, NCKAP5, ABHD2, LRATD2, PCDHA12, TMEM59, SEC23B, F2RL1, TRPM8, PRDX2,
NOP56, EPHA4, TRNP1, TOM1L2, TMTC1, EIF4G2, ZNF121, CEMIP, LAMA4, CEACAM5, PADI1, FLRT3, PDIA3, TSPAN13, MAVS, RAPGEF5, SESTD1, PKIB, STK35, MYSM1, IDH1, ITGA1, SYTL2, TDG, DUSP5,
MAN2A2, FAM13A, SLC12A6, SEL1L3, GSE1, RHOU, TNS4, SLC19A2, CD24, LAMA3, GNG4, GCNT3, PERP, SLC25A25, DYRK2, PHLDA1, TPM1, PROM1, IFIT2, INSR, HDAC1, TOP3A, ROBO1, MAN1A1, NOP2,
TCF12, ERBB3, PLS1, USP18, AACS, BTBD3, BTG1, KLF13, LAMC2, MAPK13, ETS2, SNTB1, PAQR8, EPB41L4B, SUCNR1, FAM174B, PPP1R15A, FBXO32, DNAJA4, MACC1, AKAP12, GDA, SEMA3A, TNFRSF11B, PDK4,
ADGRG1, RGL3, F11R, CDH1, GPCPD1, C1orf116, RAB11FIP1, SMCR8, DNAJC10, RAPGEF4, FDPS, RAD23B, SOX4, SINHCAF, TCF20, ICA1, ETFA, LPCAT4, SCG2, DOP1B, FADS2, STK26, LTBP1, MTSS1, BTG2,
B3GNT5, SCAMP5, CPE, NCALD, DSP, KCTD12, MIA3, ELF3, CHN2, STRAP, IFT140, GUCY2C, TFCP2L1, GALNT5, OCLN, RGS2, IFIT1, ARPP19, CADPS2, WDR72, MGAT4A, VEGFA, CEMIP2, ACSL1, TRIB1,
CSRP1, MCU, RAB11A, ARHGEF2, ABHD3, FEM1B, CNKSR3, PDE8B, PLCB1, HMGCR, NPTN, EPCAM, TPH1, CGN, IDH3A, MGAT5, CEACAM1, ABCC2, ID2, GMDS, FOXJ3, TSPAN3, C12orf75, MYO5B, TJP2,
CLSTN3, EPB41, SYT13, BMF, LIMK2, PDXDC1, NRCAM, DUSP6, IRF6, HOXB9, UNC13A, CXCL8, SVIP, TPD52, DNAJC6, SLCO3A1, GCH1, SYP, RAP2A, HMGCS1, TBC1D2B, EPS8L3, CLDN18, FERMT1, BRI3BP,
MXD1, DGKD, TMEM154, MLLT11, PPIB, GALK2, ATF3, EPAS1, HOOK1, DAPK1, GALNT3, TGFB3, PAM, SPIRE2, C2CD4A, IFIH1, CSNK2A1, DHCR24, GLUL, CAMK2N1, EPHA7, MLXIP, PLXNA2, LARP1B, SELENOP

Down-regulated or lower (250):
ABCC3, ABI3BP, AC090094.1, ACSL5, ADAM9, ADAMTS15, ADGRF1, AFAP1, AFAP1L2, AHNAK2, AK3, AKR1B1, AKR1C1, ALDH1A3, ALDH2, ALDH3A1, ALDH3A2, ALDH3B1, ALDH7A1, ALG8, AMOTL1, ANTXR1, ANXA1, ANXA3, AP2B1,
APIP, APLP2, ARAP3, ARHGAP18, ARHGAP23, ARHGEF17, ARRB1, ASPH, ATL3, ATP11C, AXL, BACE1, BACE2, BNIP3L, BPNT2, C1GALT1C1, C4BPB, CAPG, CAPRIN1, CARD11, CAT, CAV1, CAV2, CAVIN1, CCDC80,
CCN1, CCNG1, CD44, CD47, CD59, CDC50A, CDH2, CDKN3, CEP250, CFH, CFL2, CHST3, CLDN1, CLDN11, CLU, CMTM6, CNOT12, COTL1, CPA4, CRIM1, CRTAP, CTSB, CTSH, CUL4B, DCBLD2,
DKK3, DLG5, DNMBP, DPY19L1, DPYD, DRAP1, EFEMP1, EFNB2, EHF, EIF5A2, EMP3, EPB41L1, EPB41L2, EPHX1, ERAP1, ERAP2, ERGIC1, ETS1, F3, FAM111A, FAM168A, FANCG, FBLN1, FERMT2, FEZ2,
FGF2, FLNC, FMNL1, FN1, FOSL1, FSTL1, FTH1, G6PD, GALNT1, GALNT10, GANAB, GLS, HEG1, HIPK3, HKDC1, HNRNPUL2, HSPG2, IFFO2, IFI27, IGFBP3, IGFBP4, IKBKB, IL18, IL6ST, ITGA3,
ITGB4, KCNJ2, LAMP2, LBH, LGALS1, LHFPL6, LOXL4, LRP12, LTBP2, MAML2, MAP7D3, MATN2, MCFD2, MCM4, MDFIC, MELTF, MMP14, MMP24, MMP7, MORC4, MSN, MTMR2, MXRA7, MYBL1, MYLK,
NAT10, NCAPD3, NECTIN3, NMT2, NOTCH2, NQO1, PALS1, PAPSS2, PATL1, PCDH7, PCM1, PDP1, PHLDB1, PLAAT3, PLAT, PLAU, PLK2, PLS3, PLSCR4, PMEPA1, POGLUT3, POLA2, PPME1, PRKAG2, PRSS23,
PTPRJ, PTPRS, QKI, RAB31, RAPGEF3, RB1, RCN1, RDX, REXO2, RGS5, RIPOR3, ROR1, RRM1, RTN3, SDCBP, SEC23A, SEMA3C, SERPINE1, SH2B3, SH3PXD2B, SLC14A1, SLC25A37, SLC35F2, SLC37A2, SLC48A1,
SLC8A1, SLFN13, SLFN5, SMARCA1, SMARCA2, SMC1A, SORL1, SPDL1, SPIDR, SSRP1, STK10, STT3A, SYNPO, TCAF1, TFPI, TGFB2, TGFBR2, TGM2, TGOLN2, THSD4, TIMP2, TINAGL1, TK2, TM4SF1, TM4SF18,
TMEM123, TNFAIP2, TNFRSF10B, TNFRSF21, TRIM44, TRMT112, UBASH3B, UBE2H, UBE2L6, UBE4A, UNC13D, VAMP7, VCAN, VCL, VCP, VIM, VIPR1, WWC1, YAP1, ZCCHC24, ZDHHC2, ZFP91, ZNF395, ZNF488, ZNF655

Set: Large-Scale Punctuated Late Evolution GSE63124 3
Study: GSE63124
